Organism: Homo sapiens
Source: Harmonizome dataset NIBR DRUG-seq U2OS MoA Box Gene Expression Profiles
Set type: drug perturbation
Association: gene-drug perturbation associations by differential expression of gene following drug perturbation
Measurement: gene expression by RNA-seq

Increased expression (822):
CYP4F2, MT1E, IRGM, RPL28, MT1X, MT2A, NEFH, TMPRSS9, CSF3, STMN4, EEF1D, RPS18, RPS5, RNF223, PLK5, DLL4, LOC112694756, PGK1, HBA2, MRPL13, TUBB4B, GPX4, ISG15, CYP4F3, NOSIP,
MSRB1, RPL18, TUBA1A, SLC25A21, PHLDA2, RPL8, DHRS2, CCN2, TUBB2B, ATP6V0B, JPT1, DISP3, ASMTL, POLR2L, CKB, COX6A1, GSTP1, DYNLL2, RPL3L, RPS10, FAM162A, PRPH2, MT3, METRNL, RPS2,
CLU, OAZ1, AVPI1, FTCD, DNAH3, TIMP1, PLIN5, UNCX, RPL19, RPLP2, MICA, DNAI1, P4HB, TUBB2A, EGR2, CSRP1, BLVRB, RPL38, RPL35, RPL15, CHGA, MMP10, RPS19, RPL18A, RPL37,
EGFL7, PRKCB, HPCAL1, RACK1, MAP2K3, PMM1, FAM89B, TNFSF9, UBA52, HSPA1A, SHD, DNAJB1, RPL23, TMEM205, HBA1, JUND, ZNHIT1, ELOF1, PNPLA2, TUBA4A, GAPDH, GAST, MRPL41, CALY, RPL31,
SYT5, FBL, ARID5A, ARFGAP1, PIKFYVE, EIF4A3, ANTKMT, GABRD, PRDX1, RPS15, RPL36, PLK3, EGR4, RPL3, CARD19, C1QL1, ATP1B2, ELOB, GNB1L, RPL10A, RNF138, SNAI3, RPS9, RPL29, RPL7A,
SYN1, NPPC, IFI30, CDK2AP2, MAPT, ATG101, CARHSP1, HAP1, SMIM29, SLC18A3, TXNIP, SREBF1, NDRG1, TMSB10, TK1, IFT22, RSL24D1, LDHA, HLA-A, PHOSPHO1, MAPK8IP2, OTOP2, FSCN1, COL26A1, DCXR,
TCN2, PIM3, CHST8, ACOT7, SF3B5, SLC5A5, FLNC, RHOB, MCL1, SCRT1, CPLX1, ACTG1, TUSC2, PCSK1N, RPL9, ARC, NANS, ARRDC4, RAB3A, VKORC1, UBALD2, HDAC5, RPL32, RPS4X, CIAO2B,
FRG2, ATP5F1D, SLC2A3, RPS21, HLA-DMB, PITX3, MAFK, SERTAD1, MAP1LC3B, EIF3L, RPS8, METRN, PMEL, RNASEH2A, RPS13, ATG4B, HS3ST6, HES6, PRKCG, RNASE7, HRH3, CPA4, CBX4, CAMKV, RRM2,
GRN, ACTC1, POLR2H, RPL13A, CDPF1, MKNK2, RPS3, PLCD1, BAIAP2, MDH2, CREB3L4, IGSF8, TMEM184B, GDE1, ABTB1, ENO2, RPLP1, INPP5K, EHD1, PTPN1, SDC4, RPS16, IZUMO4, KCNQ2, TPI1,
RPL4, CA9, SYNGR2, RRAD, BNIP3, TMEM198, CDKN2D, ATP6V0D1, SLC17A7, UBB, RPL27, IER2, RIMKLA, MT1G, NXF1, CYP1A1, SNRNP25, TTC9B, ROPN1L, CCND3, ASB6, CRLF1, THEM6, PPM1J, VDAC2,
PTGES, CCS, SRL, RPUSD1, GDAP1L1, CCDC85B, TXNDC17, LSR, MAP1LC3B2, CHPF, RPL26, SLC38A3, KLF2, KATNB1, KLC3, HID1, SIRT7, CDC37, SNTA1, KRT17, ATF3, PLEKHB2, MT1F, PRR20G, ATG2A,
FAU, ROGDI, PLA2G15, CIB1, GOLGA7B, KIAA2013, DACT3, PI4K2A, PARP16, ETV7, ETHE1, COL5A3, SERF2, MTSS1, CEP131, LRWD1, DUSP12, GNAI2, NMNAT2, UBL5, ATP5MC3, COX4I1, POLR3K, RHOF, CCL20,
FXYD7, NR4A1, TSTD1, ID4, ANKRD1, NPC1L1, ALKBH5, SLC25A4, CRISPLD2, SIRT4, PAG1, POLR2J, SLC66A2, RALY, TPPP3, MAPK8IP1, TMEM255B, SELENOO, RPL36AL, EIF4EBP2, GDF11, RPS6, PRADC1, TJP3, ABCA7,
UQCRH, AAMDC, EFNA3, DBI, PPP1R12C, FOS, RHBDD2, SLC25A44, FRMD8, EPHB3, STC1, LPCAT3, TPT1, LMBR1, PLXNA3, UFD1, ZCCHC17, PEX16, CHST12, SIRT2, CGREF1, MPC1, TINAGL1, NPRL2, NDUFV1,
COPE, ARID3B, SYP, TPPP, SEC14L5, IER3, DHDH, SRXN1, REEP6, UBTD1, HS6ST1, PGF, GRB2, MAX, ALDOC, EDF1, A1BG, GABARAPL2, ELF3, HAGH, CACNA1G, KIAA0319, RPS3A, ADRM1, RPS28,
EIF3K, GSN, ITIH5, ZNRD2, MRPL55, SWI5, IPO13, TSPAN9, SLC39A3, LRRC23, JMJD6, COX5A, YKT6, GPS2, CLDN4, DAGLB, DCTN3, ATP5F1B, POLGARF, MAP1S, ORMDL3, CALN1, RPS24, CLTB, ATP6V0C,
WDR47, ARL4D, RPS17, FHOD1, CXCL3, TACC1, PDZD2, IRF8, TINCR, GPRIN1, SLC38A1, TERT, MT1H, C2CD2L, UBE2QL1, STUB1, GADD45B, CDH15, RPL7, SCYL1, PARD6A, SH2D3C, TAF10, ZNF280A, PPP3CA,
PER1, POLR3H, MOB2, BCL2L12, FCHO1, SNAI1, OASL, CBR1, ZMIZ2, PGLYRP2, IMPDH2, ACHE, ING1, SLC25A39, FBH1, OSER1, BIRC3, RUNDC3A, TAC4, ACAA1, TIMP2, NKIRAS2, COX14, NFKBIE, POMGNT2,
RPS11, GSTT2, RPL12, RAB24, ATOX1, CYTH4, RPS26, CTNNA2, GNPDA1, DPYSL4, DENND2C, GCAT, TMEM38A, DHCR7, NATD1, GIPC1, PIMREG, LUZP1, CYTH1, MPV17L2, TENT5B, NGFR, NELL2, EMD, IMPA2,
PRDM16, TESC, PIP4P1, GM2A, PPP1R16A, HMOX2, ADIPOR2, JUP, RNF24, PRMT2IP, PLOD1, UBE2S, SH2B2, MAN2B1, ZFP36, DEF8, WHRN, SMTN, CRIP2, TOR1AIP2, RPSA, TMEM256, RFESD, SLC6A3, TNFRSF10B,
ZNF77, LPIN1, BAIAP3, DUSP2, TFIP11, MANF, TMEM151A, PPDPF, LGALS3, FOSB, SUPT5H, TEDC2, RRAS, RNASET2, HS6ST2, MYL12A, NLRP1, HES7, MCAT, PIGH, OCEL1, GPR3, DRC9, LCMT1, PCMT1,
ZNF669, GPAA1, TSEN34, HDAC3, PFKFB4, PLCG2, MAST3, LGMN, NCAM1, GFOD1, CXXC1, AREG, CRELD2, PPP1R1A, CHMP1B, YTHDF1, JSRP1, TPRN, NDUFA2, MAFF, IFI6, NDUFA8, HLA-DMA, MTRES1, WIPI2,
WRAP53, KHK, USH1C, POP7, NEBL, PINK1, TCP10L, FXYD1, KCTD17, SEPTIN4, CHLSN, VAT1, RPS25, MARK4, SAP18, HBEGF, MGST3, TSEN54, DOCK4, FAM53C, DRP2, IGSF9B, RND1, ACAP1, SPANXN3,
HEY1, CAMSAP3, RRAGA, ZCCHC24, SRGAP2, RNF114, SDHAF1, EIF2AK1, PGPEP1, KLHL15, C11orf86, TUBA3E, EPAS1, APLP1, SPATA33, IGF2R, PHETA1, TBCC, WSCD1, PMPCA, ARHGAP9, CSRNP1, RPS6KA1, SYT7, PFDN5,
BEX2, GPR146, TMEM145, HLA-F, USB1, TXNL4A, BBC3, GPR157, MTMR14, CCN5, ASL, RPS27, ADCK5, ACSL3, TSPYL2, PCDH1, PSMD2, RHPN1, RTBDN, ABAT, SH2D4B, BCL10, ID2, STK17A, GTF2B,
RPL11, PLA2G12A, ATP6V1D, PLEKHH2, CYSRT1, BRINP1, STAP2, SNCB, SPSB3, EVI5L, RNASEH2C, ADAMTS17, SMPD3, OLIG2, SERINC2, MFSD12, MAD2L1BP, CHTF18, CHST2, INSIG1, AFTPH, CYSTM1, ALAS1, ERCC2, C22orf23,
ABTB2, NKD2, WDR54, BBS12, PTTG1, MIGA2, ZNF354B, C19orf81, SPPL2A, CHMP1A, NUBP2, MMP15, BAD, HPCAL4, TBC1D16, CRTAC1, GPX3, DPM1, ADCY9, C19orf73, CPAMD8, ZFP90, FGFR1, SGTA, AFMID,
SAT2, ZNF90, DNAJC12, DUSP18, ANKRD37, MAN1C1, APLP2, KCNN1, DUSP5, SFTPA2, BCAS4, GUK1, SURF2, SMYD3, ETV5, OAZ2, SMARCD2, ZMYND19, GGA1, QSOX1, CD40, RPL27A, TCF15, PSMB9, LYSMD4,
ZMYND10, C11orf96, SLC16A3, ANG, MALSU1, SDF2L1, KLF15, NAA10, PREB, MICALL2, TALDO1, LYPD3, DDX24, SIPA1, SELENOS, PRDX5, MTUS2, PUSL1, HSDL1, TMEM177, RECQL4, ZFYVE27, PEPD, USP20, UBXN1,
C11orf24, ACAP3, PITPNM1, LGALS9, M6PR, UBE2L6, SQSTM1, NAIF1, LYST, SACK1G, ZDHHC11B, PPP1R3C, FBXL15, HEXIM1, SLC29A4, ZKSCAN5, ERN1, AURKAIP1, FLYWCH1, CCDC184, GNG7, NR4A3, NOP2, DUSP7, FAHD2B,
COX6C, SNAP29, PPY, EDEM2, LRRC38, CCDC3, CALM1, TDRKH, CDC20, CD300E, AP5Z1, C6orf58, VRK3, BOLA2B, ZC3H12A, FAM222A, SLC25A25, CRK, CRB3, CDC6, PSMB4, VAX2, TSPAN33, RTN2, UBL4A,
TPRG1L, RAB40C, NPDC1, MEGF6, PDE6D, SLC11A1, SORT1, RAB5C, TMEM86A, UBL7, AAMP, AP3B2, TRAFD1, SLC9A1, SLC6A8, CLBA1, MPC2, BMERB1, HTR3A, AIF1L, AK1, ADAM15, SIRAL2, ZNF112, GOLT1A,
SIGIRR, FBXL14, PSMD3, SLC12A9, EEPD1, MRPL10, MAFA, IER5, GLRX5, TECPR1, DOCK6, RHPN2, SHISA7, CYFIP2, SNPH, ZNF622, HOXA5, MIDN, MOSPD3, TXNDC16, ULBP2, TMEM120B

Decreased expression (941):
TRIP6, SERPINH1, HDGF, DTYMK, NNMT, CLPTM1L, AP1M2, LSM7, TPM1, CMTM3, PCLO, PDLIM1, TYMS, HSPB1, AMIGO2, HRNR, ANP32B, CDK4, RAB34, KRT81, FHL2, AXL, NDUFAF8, CRYAB, TUBB,
TXNRD2, KRT75, RBP1, SMARCB1, TMSB4X, S100A2, TFDP1, CENPM, PCBD1, SHISA5, NUPR1, EDN2, UBE2C, PSMB5, GSDMD, SUMO2, ANXA2, COMT, MOV10, MFAP2, HNRNPD, KRT80, CHCHD5, SYNPO, CTSC,
GNAS, BIRC5, CKAP4, PFN1, RANBP1, NEK6, PDLIM2, KCNN4, FRMD6, TGFB1I1, COX8A, PHF19, C1orf198, KPNB1, COMMD4, FUCA2, RAN, CHRAC1, FSTL1, TAGLN, STMN1, PARVA, CAPN2, FIS1, UNC13D,
NF2, CUEDC1, HCFC1, ANXA8L1, TRIM16, CAV1, LRRC41, CUL4A, EIF6, SNX5, PSMB6, IFRD2, NSD2, HIGD2A, TNNT2, RHOBTB3, ACOD1, SPARC, DHRS4, STOML2, PMF1-BGLAP, UBTF, MAGED1, AURKA, CKS1B,
SCRN1, MRPS7, YDJC, ADI1, GNB1, TRPM2, SPATS2L, SNX17, CSDE1, GPATCH4, MDK, ATN1, RNASEH1, PEF1, RAB32, SRMS, ILF3, LTBR, EWSR1, APEX1, EMP3, NCS1, USP22, MTHFD2, HNRNPUL1,
ARPC1B, TSPO, JTB, PTMA, TAX1BP3, HDAC7, NT5C, MTA3, MBOAT7, PHLDA3, ITPA, RHNO1, ANAPC16, MTHFD1L, RCC1L, UQCC2, IRAK1, TP53I3, TRIM5, MMP24, PTPRA, MCRS1, REXO2, VPS28, XRCC6,
SPG21, CC2D2A, PLEKHJ1, MICALL1, SCO2, MRPL30, RBM3, CLIC1, DMKN, HNRNPA2B1, PSMC3, KEAP1, C22orf39, SNRPC, XPO1, FOXD1, ANP32A, BMP4, C1orf53, LOXL4, TNFRSF1A, ANXA1, FKBP9, HIRIP3, AIFM2,
EIF5AL1, CCND1, DNPH1, KCNMA1, SUN3, DTX3, HDDC2, CCDC102A, MRPS18B, MEPCE, S100A10, ZCCHC3, ARHGEF40, KRT18, MYL6, YWHAE, CAPNS1, MAGED2, TCF25, DNAJC9, GPX8, HMGB2, SCARA3, SMG9, MID1IP1,
TGFBI, RAB15, UBE2J1, HAPLN1, GTF3C6, USP5, SRI, SACK1H, IFITM3, EIF4G2, BAX, DBN1, MYEOV, PSMD8, UBE2Z, FADS2, ZYX, ZNF428, CNDP2, SDC1, RNF103-CHMP3, TUBA1B, MCM3, NUCKS1, SNRPB,
TOMM22, WDR18, ARID1A, MED16, MPDU1, COL16A1, LRIG3, GSTZ1, C12orf57, CALB2, DDB2, PLK2, C19orf33, MCM5, PACSIN3, MAGEA4, NELFCD, SEPHS1, CCDC9B, FJX1, URGCP-MRPS24, SMAD3, HAX1, MTLN, ANO2,
TNRC18, WNT6, CCNI, LOXL1, IPO4, NCF2, THOC6, GPC1, DCTN6, KRT8, REPIN1, CDK6, DNLZ, RPN1, DNAJC5, PPP1R14B, TIMM13, SLC7A11, ALDH3B1, MAP3K20, ASPSCR1, CRTAP, TCP11L1, NONO, MCCC2,
COL1A1, HSPBP1, UBE2E3, CTDSPL, ZNF76, SSRP1, CALD1, RXYLT1, MSANTD3, NPRL3, COMMD7, FLOT1, TMED1, PUF60, SERPINB6, MRTO4, NUDT8, NPM1, TRIO, SYTL1, ITGB5, MCM7, TXNDC5, TGFB2, MAGEA3,
JADE1, CD151, NAP1L1, TIMCC, IRS1, TSEN15, LYPD1, TRIM58, AP1S1, SMARCD1, PHPT1, LIF, HNRNPU, PSMB8, ASXL1, DDX60L, PCBP1, S100A11, MYL2, PPP1R13L, CHD3, MORF4L1, NHP2, HOMER3, DUS3L,
RBM10, ACKR3, CDC42EP1, PGAM5, EPS8L2, QPRT, SLC12A7, KLK6, VOPP1, CENPF, FOXS1, ERBIN, AKIP1, YBX3, DDX17, F2R, PPP4C, RCN1, SYNJ2BP-COX16, FPGS, CCT7, GPC6, SAMD1, PHETA2, PGM1,
ANXA10, NFKB1, MSI2, ACTN1, SF3B3, LRRN1, BEX3, ST20-MTHFS, RNF7, C6orf15, PFDN1, CHURC1-FNTB, RAB43, ABLIM1, CCT3, MISP, MAPK12, CALM2, TRIOBP, DIS3L, MTHFD1, HCFC1R1, MRPL54, HNRNPDL, LANCL2,
CDCA3, PKN1, CSE1L, SERTAD4, COPZ1, MAB21L4, ADORA2B, MICOS10, VPS72, OTUB1, MAPKAP1, BABAM2, WNT5B, SUV39H1, RBMS1, URM1, KRT10, HNRNPAB, C1orf216, HOXC11, MAGED4B, DCTD, MRPS16, SIRPA, ABHD14A-ACY1,
SMG5, VPS35L, FOXF2, TUBA1C, PSMA1, DMAC2, DDX54, TIMM17B, TMEM98, RBX1, NAT14, DNAJC8, RAB1B, SPACA6, COA6, PTOV1, ZNF580, MELK, NDST1, U2AF2, FXN, ANAPC15, GNG5, TRIB3, IFITM2,
BABAM1, PARP12, RNASE3, NDUFS3, FRMD5, TARBP2, ARFGAP2, HTATIP2, MRPS11, PRRC2B, KNSTRN, ST6GALNAC5, HNRNPK, STAT6, TMEM268, PIGT, CDK2AP1, LARP6, PCIF1, SEM1, PYCR1, NDUFS2, UBAP2L, MTG1, NDUFA9,
POLE3, CTSL, RPL22L1, STRA6, EVA1A, NASP, CXCL14, HSP90AB1, PHF5A, UBE2R2, CUEDC2, CTBP1, NUDT15, LAYN, MAF1, WDR1, PDCD2, PPP2R1A, NEDD8, NQO1, PAICS, RBFOX2, TBC1D5, POLA2, PTPMT1,
CUL1, MARVELD1, MAGEA8, DCTN2, NFIB, NADK, TGM1, SDR39U1, NR2F2, FAM120A, LAMTOR4, PIGW, INPPL1, CAMK1, IDH3B, AHSA1, PHF10, NOL12, RRP36, EIF4B, SET, CNPY3, MLST8, TLN1, RNASE12,
PRR11, PTGES2, AHNAK, ARMC6, EDIL3, EI24, DPM3, NCSTN, FLII, ECH1, FMC1-LUC7L2, PNMA6A, BRK1, SH3RF3, C11orf68, PDGFC, KCTD15, MEX3A, PSMC5, CCNB2, SHMT2, INHBA, SNRPA1, SLC39A1, VPS51,
FST, CCT5, CCND2, MRPL9, RUNX2, STRN4, MAPK1IP1L, ERG28, JDP2, PEMT, ZNF32, LAMTOR1, BOK, PMEPA1, VIM, IPO5, RAD23B, ZFP36L1, PLP2, PLS3, BCL2L1, CUL7, TRIM56, BID, MRPL12,
MUC12, CSK, ARF5, OLFML3, ACTR1A, SARS2, SZRD1, P4HTM, PRICKLE2, APOBEC3B, SRSF7, NUP62, CNN3, RAB8A, CDC123, NCOR2, MXRA8, PHLDB1, PRNP, MAP3K7CL, RIPOR1, C1orf122, RAD23A, CACNB3, MRPL14,
ZWINT, PTPN18, TENM2, ZXDB, CSDC2, PDLIM7, BANF1, IFNGR2, TAPBP, DNAJC11, RHOBTB1, ZNF827, PHGDH, TEAD2, TMEM109, ARF3, TUBB6, PGM5, PDAP1, LMNB1, STARD8, PRPF19, TLE5, SENP3, SDC2,
DOCK2, GPC4, SSU72, MRPL24, ANXA3, SMYD5, PAFAH1B1, ECI1, ATPAF1, TYW3, PRPF8, CDCA4, YBX1, UBE2E1, ZNF655, HMGA2, ELAVL1, KAT5, PCOLCE, NME4, MAP1B, HNRNPF, KRT34, ABHD14B, PLK1,
KCNIP3, MYH9, ADGRG1, KIF23, VCP, PXDC1, DYSF, DAZAP1, ALPK2, TOE1, DHRS4L2, UCP2, ARHGEF39, ZBED11, ETF1, ENC1, CENPA, CCDC80, SYDE1, DMAC1, SMIM10L1, HNRNPA3, PXMP2, PRC1, EPB41L3,
ERH, NME6, GNPAT, PSORS1C1, CCDC12, GLIS2, MVP, TRIP13, GLI2, RAI14, TCEAL4, EIF2S2, CCNB1, ATRAID, WDR13, SHOC1, RBMX, PIANP, VPS4A, CBX5, CDA, IGF1R, CTDNEP1, ATP5MF, NFYC,
SYTL3, SSNA1, PPIH, MTCH1, TPX2, TBKBP1, RCOR3, MAGEA12, MCM6, TXN2, BAG2, PYM1, BOD1, ADAR, CCDC50, ZNF749, HNRNPR, LCTL, MAGEA1, POLE4, GALE, FDX2, ZFPL1, DAB2, HOXC6,
IRF2BP2, C8orf82, SMYD2, NUP188, LINC02762, HSPE1, PRAME, HMGA1, MRM1, MGME1, HOXB3, TMED10, SDHAF2, TMEM223, DMTN, ARL2, PTPN9, MKI67, CBX3, DUT, POMT1, DDAH2, GNG12, GSDME, RPS27L,
DENND5B, ACTL6A, THOC7, KRTCAP2, COA3, PCNX4, TMEM200C, ZBTB47, NELFE, SEPTIN11, EIF2B5, MMP14, SPAG7, AK5, GAS6, ITGAE, MED10, LSM6, MED24, PLXNB2, TREX1, COL4A2, SMAGP, DPH5, NSD3,
CDKN2C, ABCF2, GABPA, LETM2, CRLS1, YAP1, SEMA4C, LTAP1, FUOM, MARCKSL1, MLLT6, KCNJ3, FAM219B, PABPN1, HPS4, BACE2, NSMCE1, NAE1, WSB2, CLCF1, SETMAR, GLS2, PGRMC2, GTPBP6, SKA2,
BCL11A, KLHDC3, PDIA6, PRPF40B, NME3, SMIM44, WEE1, ZBED5, ARHGAP1, INTS14, ARPC3, TBC1D22A, ATP5PB, HSPB2, SIPA1L1, NTPCR, SCHIP1, CERS2, CDH13, GAR1, MAP7D1, PODNL1, CASP4, QKI, PFKL,
SMCO4, BAIAP2L1, VRK2, DLG5, ZFHX4, HTR1D, SEPTIN8, CMBL, UFC1, MYO1E, PLEKHG3, TOR1A, AP2B1, SPATS2, HSPA9, ALDH16A1, SMIM19, PCK2, RFLNB, FN1, CIAO2A, SNRPA, TMEM222, RNF5, SOX12,
PRTFDC1, LRP10, ADAMTS12, UPF3A, SF3A3, ERAL1, CCDC167, ZNF467, CTBP2, SP100, NTM, MED28, IAH1, BIN1, LSM4, SVBP, CENPL, TMEM45A, ARID1B, ZCWPW1, CCDC137, RIN3, C8orf33, NXT1, TIAL1,
HOXB7, SUPT16H, NUAK1, TIMELESS, AVEN, AEBP1, EEF1A2, PSMD1, PTRHD1, NDUFC1, FGF1, SOAT2, BCL3, GPR176, SDK1, MINDY4, EXOSC5, MYO19, INPP5D, PRR5L, HMGB3, TOMM34, PTPN21, PARP2, PPID,
UGDH, VPS52, TPM2, LOX, DPP3, DPEP2, POMZP3, USP24, TIMM8B, CPSF4, CIRBP, TSSC4, TNNT1, UQCR10, FAM111A, COL8A1, GTF3C2, RBMXL1, ABCC3, HERC6, KIRREL1, TRPC4AP, TM4SF1, CDC16, CFL2,
CTPS1, SNRPG, AJUBA, CPNE2, ERBB2, AGTRAP, CFAP58, MFSD2B, TMEM147, CXXC5, DPEP3, MICOS13, TACC3, GTF3A, PLPP4, WDR6, AP4M1, SMC1A, MDFIC, TMED4, MED6, CDC42, ANXA11, OGFOD3, GSTO2,
EPC1, ATP5MC1, NOB1, G6PC3, ZNF404, SORBS3, SENP1, MANEAL, TAGLN2, CAPZA1, SOS1, HRCT1, ILDR2, MID2, CAPN15, CYTL1

Gene set: AA-99-HO76_1uM
Dose=1uM, (R)-6-(4-Chloro-3-cyclopropyl-1-methyl-1H-pyrazol-5-yl)-2-(3,5-dimethyl-1H-indazol-4-yl)-4-(4-methoxy-3,3-dimethylpiperidin-1-yl)-5,6,7,8-tetrahydropyrido[4,3-d]pyrimidine, C5a Receptor antagonist targeting C5AR1 (Novartis, 71244786)
Link: https://pubchem.ncbi.nlm.nih.gov/compound/71244786
